Organism: Homo sapiens
Source: Enrichr library LINCS L1000 Chem Pert
Set type: genes differentially expressed after treatment with a drug or compound
Resource: https://clue.io/

Up-regulated or higher (97):
- A2M (alpha-2-macroglobulin)
- ACKR1 (atypical chemokine receptor 1 (Duffy blood group))
- ACKR3 (atypical chemokine receptor 3)
- ADH1B (alcohol dehydrogenase 1B (class I), beta polypeptide)
- ADIRF (adipogenesis regulatory factor)
- ALDH5A1 (aldehyde dehydrogenase 5 family member A1)
- ASPN (asporin)
- ATF3 (activating transcription factor 3)
- BACE2 (beta-secretase 2)
- CAV1 (caveolin 1)
- CAV2 (caveolin 2)
- CCL20 (C-C motif chemokine ligand 20)
- CD52 (CD52 molecule)
- CDKN1C (cyclin dependent kinase inhibitor 1C)
- CES1 (carboxylesterase 1)
- CETN2 (centrin 2)
- CFD (complement factor D)
- CHRDL1 (chordin like 1)
- CLU (clusterin)
- COL11A1 (collagen type XI alpha 1 chain)
- CPB1 (carboxypeptidase B1)
- CPE (carboxypeptidase E)
- CSTA (cystatin A)
- CTTN (cortactin)
- CXCL2 (C-X-C motif chemokine ligand 2)
- CXCL8 (C-X-C motif chemokine ligand 8)
- DAB2 (DAB adaptor protein 2)
- EGFL6 (EGF like domain multiple 6)
- EGR1 (early growth response 1)
- EGR2 (early growth response 2)
- EGR3 (early growth response 3)
- ERBB4 (erb-b2 receptor tyrosine kinase 4)
- FMO2 (flavin containing dimethylaniline monoxygenase 2)
- FOS (Fos proto-oncogene, AP-1 transcription factor subunit)
- FOSB (FosB proto-oncogene, AP-1 transcription factor subunit)
- GADD45B (growth arrest and DNA damage inducible beta)
- GATM (glycine amidinotransferase)
- GPM6A (glycoprotein M6A)
- GPNMB (glycoprotein nmb)
- GPR137B (G protein-coupled receptor 137B)
- GUK1 (guanylate kinase 1)
- HCAR3 (hydroxycarboxylic acid receptor 3)
- HES1 (hes family bHLH transcription factor 1)
- HLA-DQA1 (major histocompatibility complex, class II, DQ alpha 1)
- HLA-DQB1 (major histocompatibility complex, class II, DQ beta 1)
- HLA-DRA (major histocompatibility complex, class II, DR alpha)
- HMGN5 (high mobility group nucleosome binding domain 5)
- IER3 (immediate early response 3)
- IFITM1 (interferon induced transmembrane protein 1)
- IFITM2 (interferon induced transmembrane protein 2)
- IGF1 (insulin like growth factor 1)
- IGFBP2 (insulin like growth factor binding protein 2)
- IGFBP3 (insulin like growth factor binding protein 3)
- IGHM (immunoglobulin heavy constant mu)
- IL1B (interleukin 1 beta)
- LAMP1 (lysosome associated membrane protein 1)
- LAMP3 (lysosome associated membrane protein 3)
- LRRC17 (leucine rich repeat containing 17)
- LSM5 (LSM5 homolog, U6 small nuclear RNA and mRNA degradation associated)
- ME1 (malic enzyme 1)
- MMP1 (matrix metallopeptidase 1)
- MYC (MYC proto-oncogene, bHLH transcription factor)
- NEFL (neurofilament light chain)
- NR4A2 (nuclear receptor subfamily 4 group A member 2)
- PARP8 (poly(ADP-ribose) polymerase family member 8)
- PPBP (pro-platelet basic protein)
- PRKAR2B (protein kinase cAMP-dependent type II regulatory subunit beta)
- PROS1 (protein S)
- PTGDS (prostaglandin D2 synthase)
- PTN (pleiotrophin)
- PTPRC (protein tyrosine phosphatase receptor type C)
- RARRES2 (retinoic acid receptor responder 2)
- RBP4 (retinol binding protein 4)
- RETREG1 (reticulophagy regulator 1)
- RGCC (regulator of cell cycle)
- RGS5 (regulator of G protein signaling 5)
- SCGB1A1 (secretoglobin family 1A member 1)
- SDC2 (syndecan 2)
- SEL1L3 (SEL1L family member 3)
- SELENOP (selenoprotein P)
- SERPINA5 (serpin family A member 5)
- SERPING1 (serpin family G member 1)
- SFRP4 (secreted frizzled related protein 4)
- SH2D1A (SH2 domain containing 1A)
- SH3BGRL (SH3 domain binding glutamate rich protein like)
- SLC39A6 (solute carrier family 39 member 6)
- SNX10 (sorting nexin 10)
- SYBU (syntabulin)
- THBS4 (thrombospondin 4)
- THY1 (Thy-1 cell surface antigen)
- TMEM45A (transmembrane protein 45A)
- TMSB15A (thymosin beta 15A)
- TSPAN6 (tetraspanin 6)
- TTC3 (tetratricopeptide repeat domain 3)
- TYROBP (transmembrane immune signaling adaptor TYROBP)
- VWF (von Willebrand factor)
- XIST (X inactive specific transcript)

Down-regulated or lower (75):
MELK, ITGA6, MAP7, LIPG, UNG, ABCF3, ATP1B1, FOSL1, DNAJB1, CDC20, POLE2, RRM2, CTBP2, USP22, PTX3, TPX2, CCNF, CCNA2, TFAP2C, TNPO1, USP1, TXLNA, ARF6, TRAPPC3, MCM7,
CDC25B, PCNA, DNAJA3, NET1, MKNK2, IGFBP4, YWHAE, PMP22, UBE2C, CEP55, MPRIP, MACF1, LTF, RAD23B, H2AX, PUF60, TSPYL5, TCN1, MCM3, TIMM9, PTP4A1, RNPS1, EIF5A, FBL, CCNB2,
TUBB4B, EIF4E, CDK7, CSNK1D, AURKA, LMNB1, LASP1, PFKP, SLC16A3, ARID4B, TOP2A, DKK1, AGTR1, UGT2B17, PCGF2, HSPH1, FZD7, CRK, FEN1, PIP4K2B, TRAM2, ELOVL6, NNMT, PDE4B, NOTCH2

Gene list: LJP006 MDAMB231 24H-BMS-387032-0.37
